naproxen-6358
Homo sapiens, Harmonizome dataset CMAP Signatures of Differentially Expressed Genes for Small Molecules

Set type: small molecule perturbation
Association: gene-small molecule associations by differential expression of gene following small molecule perturbation
Measurement: gene expression by microarray

Increased expression (99):
ABCG1, ACKR5, ACVR1B, ADGRL1, ANKLE2, ARAP1, BBC3, BLTP1, C9orf40, CALD1, CBLIF, CDKN1C, CFAP45, CLCA1, CLCN5, CLN6, CNGB3, CRYBG2, CSNK1E, DAG1, DBNDD1, ELMO2, EPB41L2, EXD3, FAM13A,
FGF1, FGFR1, GAD2, GADD45GIP1, GPATCH3, GPR137, GPR17, H1-3, HCFC1R1, IDS, IFNA14, IL15, IL17RB, IPPK, ISL1, KDM4C, KDM6B, KIFC3, LAMA4, LIMK1, LINS1, MAPK11, MAPK7, MED9, MINK1,
MTAP, MTCL2, MUC3A, MYO1F, MYOF, NDP, NEK1, NIPAL2, NT5M, NUDT3, NUMA1, PATJ, PBXIP1, PCGF3, PDCD2, PDLIM7, PEX6, PLEKHA6, PMFBP1, PPFIA3, PPP1R3D, PROX1, PRR7, PURA, RAD51,
REM1, RPL31, RPS28, RUNX1, SAFB2, SAYSD1, SLC4A8, SMARCA1, SNCA, SOX15, SPTLC1, SRD5A3, SRSF1, SS18, STK16, TAP2, TBCD, TDRD3, TLR2, USB1, VWA1, XIAP, ZNF446, ZNF93

Decreased expression (100):
ABCA3, SYCP2, RPL23AP32, PITPNM1, HDAC7, ZNF408, RANBP17, TRIM21, TMEM120B, ABCA11P, TEP1, IGFBP2, SUGCT, DSCAM, CBX7, ALPK1, AP1B1, EHD3, ELAVL2, MNX1, MX1, ANOS1, H2BC10, TSKU, TLN1,
HOMER2, TSC22D4, PLD3, CENPO, NPY6RP, PKD1L1-AS1, CAPN5, URGCP, POMT2, C1QTNF1, ITGA10, CXCL3, SLC17A5, TMC5, LIMS2, FBXL7, XRCC1, AFAP1, MTRF1, SH3GLB2, ADAMTS5, CCDC85C, ACTR8, PRELID3A, PACSIN3,
ANKRD40, SPSB1, NDRG4, LPAR6, GLT8D2, ZNF528, ZNF606, SCML2, IL7R, URM1, GFOD2, BCL11B, ZNF324, HOXA6, CENPT, ALDH2, LDAF1, ARL15, NXPE3, GNG4, WNT7A, SSBP3, USP5, ADTRP, HIRA,
FER, ABHD4, BCKDHA, BEX1, ALS2CL, ETNK2, ENTPD5, HOXA7, MYOZ3, TNKS2, HDAC5, FBXO2, SHROOM2, RNF126P1, MAP7D1, SCG2, DDN, PADI1, EMSY, CTSF, LZTR1, KBTBD11, SMR3A, MBTPS2, GMEB1
